Organism: Homo sapiens
Source: Harmonizome dataset Tahoe Therapeutics Tahoe 100M Perturbation Atlas
Set type: drug perturbation
Association: gene-drug perturbation associations by differential expression of gene following drug perturbation
Measurement: gene expression by RNA-seq

Increased expression (100):
- SERPINE1 (serpin family E member 1)
- TRIO (trio Rho guanine nucleotide exchange factor)
- RPS6 (ribosomal protein S6)
- IGFBP3 (insulin like growth factor binding protein 3)
- MYH9 (myosin heavy chain 9)
- MDM2 (MDM2 proto-oncogene)
- EIF1 (eukaryotic translation initiation factor 1)
- HLA-B (major histocompatibility complex, class I, B)
- CSF1 (colony stimulating factor 1)
- ANKRD11 (ankyrin repeat domain 11)
- NDRG1 (N-myc downstream regulated 1)
- KCNMA1 (potassium calcium-activated channel subfamily M alpha 1)
- YWHAQ (tyrosine 3-monooxygenase/tryptophan 5-monooxygenase activation protein theta)
- PTPRJ (protein tyrosine phosphatase receptor type J)
- ADM (adrenomedullin)
- RPL35A (ribosomal protein L35a)
- ICAM1 (intercellular adhesion molecule 1)
- ABCA1 (ATP binding cassette subfamily A member 1)
- DENND2B (DENN domain containing 2B)
- SRRM2 (serine/arginine repetitive matrix 2)
- PLEC (plectin)
- PTK2 (protein tyrosine kinase 2)
- ATP13A3 (ATPase 13A3)
- USP3 (ubiquitin specific peptidase 3)
- B2M (beta-2-microglobulin)
- FMNL2 (formin like 2)
- SPARC (secreted protein acidic and cysteine rich)
- PABPC1 (poly(A) binding protein cytoplasmic 1)
- EIF4H (eukaryotic translation initiation factor 4H)
- DDIT4 (DNA damage inducible transcript 4)
- CADM1 (cell adhesion molecule 1)
- TPT1 (tumor protein, translationally-controlled 1)
- WAC (WW domain containing adaptor with coiled-coil)
- LOC112694756 (uncharaterized LOC112694756)
- YWHAZ (tyrosine 3-monooxygenase/tryptophan 5-monooxygenase activation protein zeta)
- UGCG (UDP-glucose ceramide glucosyltransferase)
- CELF1 (CUGBP Elav-like family member 1)
- SBF2 (SET binding factor 2)
- MSN (moesin)
- NAMPT (nicotinamide phosphoribosyltransferase)
- ACTG1 (actin gamma 1)
- PRRC2C (proline rich coiled-coil 2C)
- PTBP3 (polypyrimidine tract binding protein 3)
- NAV2 (neuron navigator 2)
- ZFAND3 (zinc finger AN1-type containing 3)
- ZMIZ1 (zinc finger MIZ-type containing 1)
- RPS19 (ribosomal protein S19)
- ANKRD10 (ankyrin repeat domain 10)
- WDR43 (WD repeat domain 43)
- NAP1L4 (nucleosome assembly protein 1 like 4)
- IRS2 (insulin receptor substrate 2)
- SPTBN1 (spectrin beta, non-erythrocytic 1)
- FLNA (filamin A)
- GDF15 (growth differentiation factor 15)
- GOLGA4 (golgin A4)
- AKR1B1 (aldo-keto reductase family 1 member B)
- SRPK2 (SRSF protein kinase 2)
- ANKRD33B (ankyrin repeat domain 33B)
- NR3C1 (nuclear receptor subfamily 3 group C member 1)
- RND3 (Rho family GTPase 3)
- HELZ (helicase with zinc finger)
- RBM39 (RNA binding motif protein 39)
- SMAD3 (SMAD family member 3)
- VEGFA (vascular endothelial growth factor A)
- YWHAG (tyrosine 3-monooxygenase/tryptophan 5-monooxygenase activation protein gamma)
- DYRK1A (dual specificity tyrosine phosphorylation regulated kinase 1A)
- APOL1 (apolipoprotein L1)
- RALA (RAS like proto-oncogene A)
- PALS2 (protein associated with LIN7 2, MAGUK p55 family member)
- AGAP1 (ArfGAP with GTPase domain, ankyrin repeat and PH domain 1)
- RPS20 (ribosomal protein S20)
- RPL11 (ribosomal protein L11)
- ZCCHC7 (zinc finger CCHC-type containing 7)
- LRRFIP2 (LRR binding FLII interacting protein 2)
- MARCHF6 (membrane associated ring-CH-type finger 6)
- DSTN (destrin, actin depolymerizing factor)
- MICAL3 (microtubule associated monooxygenase, calponin and LIM domain containing 3)
- HPCAL1 (hippocalcin like 1)
- SF3B1 (splicing factor 3b subunit 1)
- ABTB2 (ankyrin repeat and BTB domain containing 2)
- RAB1A (RAB1A, member RAS oncogene family)
- RB1CC1 (RB1 inducible coiled-coil 1)
- TMED9 (transmembrane p24 trafficking protein 9)
- PPP2R2A (protein phosphatase 2 regulatory subunit Balpha)
- QKI (QKI, KH domain containing RNA binding)
- PML (PML nuclear body scaffold)
- HSPB1 (heat shock protein family B (small) member 1)
- FNDC3B (fibronectin type III domain containing 3B)
- PPP1R15B (protein phosphatase 1 regulatory subunit 15B)
- TNFRSF10B (TNF receptor superfamily member 10b)
- STOM (stomatin)
- BHLHE40 (basic helix-loop-helix family member e40)
- FTL (ferritin light chain)
- SND1 (staphylococcal nuclease and tudor domain containing 1)
- RPL8 (ribosomal protein L8)
- CALD1 (caldesmon 1)
- RPL3 (ribosomal protein L3)
- EFHD2 (EF-hand domain family member D2)
- NACA (nascent polypeptide associated complex subunit alpha)
- PSME4 (proteasome activator subunit 4)

Decreased expression (100):
- ASPH (aspartate beta-hydroxylase)
- CXCL8 (C-X-C motif chemokine ligand 8)
- HSPA5 (heat shock protein family A (Hsp70) member 5)
- UBC (ubiquitin C)
- TFPI (tissue factor pathway inhibitor)
- RPS27A (ribosomal protein S27a)
- CD44 (CD44 molecule (IN blood group))
- ARL6IP1 (ARL6 interacting reticulophagy regulator 1)
- CCL2 (C-C motif chemokine ligand 2)
- NRP2 (neuropilin 2)
- KYNU (kynureninase)
- PLOD2 (procollagen-lysine,2-oxoglutarate 5-dioxygenase 2)
- TXNRD1 (thioredoxin reductase 1)
- HSP90AB1 (heat shock protein 90 alpha family class B member 1)
- INTS6 (integrator complex subunit 6)
- JUN (Jun proto-oncogene, AP-1 transcription factor subunit)
- EXT1 (exostosin glycosyltransferase 1)
- PHLDA1 (pleckstrin homology like domain family A member 1)
- SPDYA (speedy/RINGO cell cycle regulator family member A)
- VCL (vinculin)
- ZSWIM6 (zinc finger SWIM-type containing 6)
- HSP90AA1 (heat shock protein 90 alpha family class A member 1)
- PARP14 (poly(ADP-ribose) polymerase family member 14)
- MX1 (MX dynamin like GTPase 1)
- PDLIM5 (PDZ and LIM domain 5)
- GLIS3 (GLIS family zinc finger 3)
- NFE2L2 (NFE2 like bZIP transcription factor 2)
- RIGI (RNA sensor RIG-I)
- IFI44L (interferon induced protein 44 like)
- ENO1 (enolase 1)
- MYOF (myoferlin)
- HSP90B1 (heat shock protein 90 beta family member 1)
- AHNAK (AHNAK nucleoprotein)
- NRIP1 (nuclear receptor interacting protein 1)
- OSMR (oncostatin M receptor)
- IMMP2L (inner mitochondrial membrane peptidase subunit 2)
- TOP2A (DNA topoisomerase II alpha)
- SP100 (SP100 nuclear body protein)
- HDAC9 (histone deacetylase 9)
- ZBTB20 (zinc finger and BTB domain containing 20)
- FNDC3A (fibronectin type III domain containing 3A)
- DCBLD2 (discoidin, CUB and LCCL domain containing 2)
- TUT7 (terminal uridylyl transferase 7)
- CDCP1 (CUB domain containing protein 1)
- DGKI (diacylglycerol kinase iota)
- SETX (senataxin)
- CRK (CRK proto-oncogene, adaptor protein)
- TMSB10 (thymosin beta 10)
- OAS3 (2'-5'-oligoadenylate synthetase 3)
- DOCK5 (dedicator of cytokinesis 5)
- PDIA4 (protein disulfide isomerase family A member 4)
- SAMD9 (sterile alpha motif domain containing 9)
- IFIT3 (interferon induced protein with tetratricopeptide repeats 3)
- SOD2 (superoxide dismutase 2)
- PBX1 (PBX homeobox 1)
- SLC4A4 (solute carrier family 4 member 4)
- TMEM263 (transmembrane protein 263)
- IFIH1 (interferon induced with helicase C domain 1)
- PTGS2 (prostaglandin-endoperoxide synthase 2)
- FAM20C (FAM20C golgi associated secretory pathway kinase)
- RDH10 (retinol dehydrogenase 10)
- GOLGB1 (golgin B1)
- CREB5 (cAMP responsive element binding protein 5)
- ZC3HAV1 (zinc finger CCCH-type containing, antiviral 1)
- ABL2 (ABL proto-oncogene 2, non-receptor tyrosine kinase)
- BIRC3 (baculoviral IAP repeat containing 3)
- OAS2 (2'-5'-oligoadenylate synthetase 2)
- NABP1 (nucleic acid binding protein 1)
- IL6ST (interleukin 6 cytokine family signal transducer)
- PTPRD (protein tyrosine phosphatase receptor type D)
- PDE4D (phosphodiesterase 4D)
- LHFPL2 (LHFPL tetraspan subfamily member 2)
- GPC6 (glypican 6)
- MTAP (methylthioadenosine phosphorylase)
- ASCC3 (activating signal cointegrator 1 complex subunit 3)
- CANX (calnexin)
- ATRX (ATRX chromatin remodeler)
- CDR2 (cerebellar degeneration related protein 2)
- SPIDR (scaffold protein involved in DNA repair)
- GBE1 (1,4-alpha-glucan branching enzyme 1)
- BLTP2 (bridge-like lipid transfer protein family member 2)
- FHL2 (four and a half LIM domains 2)
- ZFP36L1 (ZFP36 like 1 zinc finger CCCH-type)
- IFI16 (interferon gamma inducible protein 16)
- ASPM (assembly factor for spindle microtubules)
- TGFB2 (transforming growth factor beta 2)
- BRIP1 (BRCA1 interacting DNA helicase 1)
- CALM2 (calmodulin 2)
- TASOR2 (transcription activation suppressor family member 2)
- DDX1 (DEAD-box helicase 1)
- ARHGAP24 (Rho GTPase activating protein 24)
- IFIT2 (interferon induced protein with tetratricopeptide repeats 2)
- BICC1 (BicC family RNA binding protein 1)
- HERC4 (HECT and RLD domain containing E3 ubiquitin protein ligase 4)
- S100A10 (S100 calcium binding protein A10)
- NAV3 (neuron navigator 3)
- EPAS1 (endothelial PAS domain protein 1)
- BICD1 (BICD cargo adaptor 1)
- CTNNA1 (catenin alpha 1)
- PAX8 (paired box 8)

Set: Irinotecan (hydrochloride)_A498
Irinotecan (hydrochloride) perturbation in A498 cell line (Tahoe Therapeutics)
